Gene list: LJP006 HS578T 24H-radicicol-3.33
Species: Homo sapiens
Database: Enrichr library LINCS L1000 Chem Pert
Set type: genes differentially expressed after treatment with a drug or compound
Resource: https://clue.io/

Up-regulated or higher (123):
KLHDC10, CCNB2, MYH10, ACSL3, SCGB1A1, PIAS1, CDC42EP4, SLC5A3, PGK1, CA12, FOLR1, DLGAP5, CRYZ, SPR, HSPD1, BAG3, HP, MRTFB, WFS1, CRABP1, AKR1C1, CKS2, ALDH5A1, HEXIM1, NUSAP1,
MXRA7, EPHX1, TSPAN13, HSPB8, DENND1B, CP, EGFL6, EGF, CEBPD, LTF, SERPINA3, STC1, RXRA, ABCC4, NDRG1, COBL, SNX3, AURKA, QPRT, HSPA1A, PTCH1, DNAJB1, PRAME, UPK1B, SEPTIN6,
SLPI, MICB, HPGD, ADI1, VPS28, KIF20A, BID, MAOB, BRD8, IL1R2, CSGALNACT1, NET1, S100A9, PI3, GPRC5A, CES1, EFCAB14, AFF1, FTH1, PIK3R3, YKT6, SLC26A2, HSD17B11, NME4, TBC1D9,
YPEL5, HSPA6, DNAJA1, KDM5B, KRT13, EXOSC4, KPNB1, PDZK1IP1, AHSA1, FBLN1, TNFAIP2, ASS1, P4HA2, TNNT1, SULT1A1, P4HA1, GPM6B, JMJD6, SIK1, MAOA, CDK19, KRT19, PCOLCE2, S100A8, FCGR3B,
PRKD2, KYNU, UBE2C, ADGRG6, DEFA4, CXCL5, AGR2, SLC2A3, LCN2, HSPA8, HACD3, COL21A1, CHN1, HMMR, FXR1, PLA2G2A, KDELR2, STK26, GOLM1, CHI3L2, DCN, HSPH1, FOXC1

Down-regulated or lower (115):
- DUSP22 (dual specificity phosphatase 22)
- LSM5 (LSM5 homolog, U6 small nuclear RNA and mRNA degradation associated)
- AXL (AXL receptor tyrosine kinase)
- JUN (Jun proto-oncogene, AP-1 transcription factor subunit)
- COL10A1 (collagen type X alpha 1 chain)
- TIPARP (TCDD inducible poly(ADP-ribose) polymerase)
- GULP1 (GULP PTB domain containing engulfment adaptor 1)
- COL14A1 (collagen type XIV alpha 1 chain)
- SERPINB2 (serpin family B member 2)
- ENPP1 (ectonucleotide pyrophosphatase/phosphodiesterase 1)
- GREM1 (gremlin 1, DAN family BMP antagonist)
- ARL4C (ARF like GTPase 4C)
- CCND1 (cyclin D1)
- MCM5 (minichromosome maintenance complex component 5)
- LIG1 (DNA ligase 1)
- ELOVL1 (ELOVL fatty acid elongase 1)
- FBN1 (fibrillin 1)
- DCK (deoxycytidine kinase)
- TFF1 (trefoil factor 1)
- PPP3CA (protein phosphatase 3 catalytic subunit alpha)
- LSM7 (LSM7 homolog, U6 small nuclear RNA and mRNA degradation associated)
- KLF4 (KLF transcription factor 4)
- MAP7 (microtubule associated protein 7)
- APOC1 (apolipoprotein C1)
- SLC20A1 (solute carrier family 20 member 1)
- VEGFC (vascular endothelial growth factor C)
- COMP (cartilage oligomeric matrix protein)
- CA2 (carbonic anhydrase 2)
- LMCD1 (LIM and cysteine rich domains 1)
- EIF5A (eukaryotic translation initiation factor 5A)
- SERPINE2 (serpin family E member 2)
- MFAP2 (microfibril associated protein 2)
- AREG (amphiregulin)
- ATP1B1 (ATPase Na+/K+ transporting subunit beta 1)
- SCG5 (secretogranin V)
- SLC38A1 (solute carrier family 38 member 1)
- PHYH (phytanoyl-CoA 2-hydroxylase)
- POLD4 (DNA polymerase delta 4, accessory subunit)
- CILP (cartilage intermediate layer protein)
- NEFL (neurofilament light chain)
- HMGA2 (high mobility group AT-hook 2)
- KLF6 (KLF transcription factor 6)
- SERPINE1 (serpin family E member 1)
- SMURF2 (SMAD specific E3 ubiquitin protein ligase 2)
- FST (follistatin)
- CD44 (CD44 molecule (IN blood group))
- RRS1 (regulator of ribosome synthesis 1)
- STX1A (syntaxin 1A)
- MYO10 (myosin X)
- SLC19A2 (solute carrier family 19 member 2)
- DUSP6 (dual specificity phosphatase 6)
- DDB2 (damage specific DNA binding protein 2)
- PSD3 (pleckstrin and Sec7 domain containing 3)
- CYTL1 (cytokine like 1)
- ETV1 (ETS variant transcription factor 1)
- IER3 (immediate early response 3)
- SRPX (sushi repeat containing protein X-linked)
- CEP15 (centrosomal protein 15)
- HLA-C (major histocompatibility complex, class I, C)
- FHL2 (four and a half LIM domains 2)
- MTSS1 (MTSS I-BAR domain containing 1)
- GDF15 (growth differentiation factor 15)
- PLAU (plasminogen activator, urokinase)
- LMNA (lamin A/C)
- INHBA (inhibin subunit beta A)
- SLC7A11 (solute carrier family 7 member 11)
- DACT1 (dishevelled binding antagonist of beta catenin 1)
- RFTN1 (raftlin, lipid raft linker 1)
- EDN1 (endothelin 1)
- VSNL1 (visinin like 1)
- SERPINI1 (serpin family I member 1)
- CIRBP (cold inducible RNA binding protein)
- IFI27 (interferon alpha inducible protein 27)
- SLC7A5 (solute carrier family 7 member 5)
- CALML3 (calmodulin like 3)
- TFPI2 (tissue factor pathway inhibitor 2)
- SPINK4 (serine peptidase inhibitor Kazal type 4)
- SYNJ2 (synaptojanin 2)
- THBD (thrombomodulin)
- EMP1 (epithelial membrane protein 1)
- PLAUR (plasminogen activator, urokinase receptor)
- CYTH1 (cytohesin 1)
- GPR37 (G protein-coupled receptor 37)
- FOSL1 (FOS like 1, AP-1 transcription factor subunit)
- FABP5 (fatty acid binding protein 5)
- CXCL12 (C-X-C motif chemokine ligand 12)
- CD55 (CD55 molecule (Cromer blood group))
- DKK3 (dickkopf Wnt signaling pathway inhibitor 3)
- MCM4 (minichromosome maintenance complex component 4)
- H1-0 (H1.0 linker histone)
- TNFRSF11B (TNF receptor superfamily member 11b)
- PHLDA1 (pleckstrin homology like domain family A member 1)
- DDX17 (DEAD-box helicase 17)
- ASNS (asparagine synthetase (glutamine-hydrolyzing))
- GATA6 (GATA binding protein 6)
- PLAGL1 (PLAG1 like zinc finger 1)
- TFF3 (trefoil factor 3)
- CCN1 (cellular communication network factor 1)
- AMIGO2 (adhesion molecule with Ig like domain 2)
- DLC1 (DLC1 Rho GTPase activating protein)
- ARMCX2 (armadillo repeat containing X-linked 2)
- NPR3 (natriuretic peptide receptor 3)
- CCDC85B (coiled-coil domain containing 85B)
- PCK2 (phosphoenolpyruvate carboxykinase 2, mitochondrial)
- SPOCK1 (SPARC (osteonectin), cwcv and kazal like domains proteoglycan 1)
- THBS2 (thrombospondin 2)
- MCL1 (MCL1 apoptosis regulator, BCL2 family member)
- TRIM22 (tripartite motif containing 22)
- THBS1 (thrombospondin 1)
- PRKACB (protein kinase cAMP-activated catalytic subunit beta)
- KRT6B (keratin 6B)
- ATF3 (activating transcription factor 3)
- CD36 (CD36 molecule (CD36 blood group))
- DCLK1 (doublecortin like kinase 1)
- RAPGEF5 (Rap guanine nucleotide exchange factor 5)
